Set: Belinostat_SNU-1
Species: Homo sapiens
Database: Harmonizome dataset Tahoe Therapeutics Tahoe 100M Perturbation Atlas
Description: Belinostat perturbation in SNU-1 cell line (Tahoe Therapeutics)
Set type: drug perturbation
Association: gene-drug perturbation associations by differential expression of gene following drug perturbation
Measurement: gene expression by RNA-seq

Increased expression (100):
HSPA5 HSP90B1 ITGB1 ERO1A SCD MINDY2 ADAM10 GOLGA4 TMSB4X ZNF292 ZFAND3 EZR PABPC1 KDM3A NUP58 EIF4A2 NAMPT AHNAK RTN4 FLNB ECT2 NFAT5 PGK1 EML4 RBPJ
HSP90AB1 ELOVL5 NBAS P4HB HDLBP HSPA9 QKI LDHA EEF1A1 GARS1 RBM39 UBR5 LOC112694756 S100A6 TMEM41B CAMTA1 DSCAM ROCK1 NCKAP1 TXNIP BIRC6 PPP2R2A RNF145 FBXO11 HNRNPA2B1
GFPT1 CDC73 KMT2E CANX RLF EEF2 TBL1XR1 WAC ZEB1 NCOR1 ANK2 SSBP2 BNIP3L SLMAP CRIM1 USP3 CALU CNOT6L EPRS1 UBA6 PTMA SPAG9 BTAF1 ARID4B TTC3
PARD3 YTHDC1 OGA PCBP2 COG5 SMNDC1 PNISR CALR GSK3B TXNRD1 ZMYM2 GNPDA1 PPP2R5E TFG ADAM9 XPO1 PICALM RAB6A BRWD1 TOP2B HNRNPU PPP3CA CD47 EEF1G SREBF2

Decreased expression (100):
- RBMS3 (RNA binding motif single stranded interacting protein 3)
- PDE4B (phosphodiesterase 4B)
- RPL35A (ribosomal protein L35a)
- B3GALT1 (beta-1,3-galactosyltransferase 1)
- TPT1 (tumor protein, translationally-controlled 1)
- FOXP1 (forkhead box P1)
- BMP10 (bone morphogenetic protein 10)
- RPS8 (ribosomal protein S8)
- RPL31 (ribosomal protein L31)
- RPS6 (ribosomal protein S6)
- RPL37A (ribosomal protein L37a)
- TMSB10 (thymosin beta 10)
- PKM (pyruvate kinase M1/2)
- DIAPH3 (diaphanous related formin 3)
- RPL9 (ribosomal protein L9)
- MTHFD1L (methylenetetrahydrofolate dehydrogenase (NADP+ dependent) 1 like)
- RPS25 (ribosomal protein S25)
- CPED1 (cadherin like and PC-esterase domain containing 1)
- LOC102724023 (glutamine amidotransferase class 1 domain containing 3B)
- IGF2 (insulin like growth factor 2)
- VIM (vimentin)
- HSP90AA1 (heat shock protein 90 alpha family class A member 1)
- DLG1 (discs large MAGUK scaffold protein 1)
- TOP2A (DNA topoisomerase II alpha)
- GLI3 (GLI family zinc finger 3)
- IMMP2L (inner mitochondrial membrane peptidase subunit 2)
- RPS12 (ribosomal protein S12)
- RPLP1 (ribosomal protein lateral stalk subunit P1)
- MKI67 (marker of proliferation Ki-67)
- RPS19 (ribosomal protein S19)
- SMC4 (structural maintenance of chromosomes 4)
- RPS23 (ribosomal protein S23)
- INPP4B (inositol polyphosphate-4-phosphatase type II B)
- TUBA1B (tubulin alpha 1b)
- NPAS2 (neuronal PAS domain protein 2)
- RPS14 (ribosomal protein S14)
- GSE1 (Gse1 coiled-coil protein)
- RPLP2 (ribosomal protein lateral stalk subunit P2)
- SEMA3A (semaphorin 3A)
- CUX1 (cut like homeobox 1)
- RPL36A (ribosomal protein L36a)
- S100A4 (S100 calcium binding protein A4)
- RPS17 (ribosomal protein S17)
- NUCKS1 (nuclear casein kinase and cyclin dependent kinase substrate 1)
- NAV2 (neuron navigator 2)
- HSPB1 (heat shock protein family B (small) member 1)
- RPL7A (ribosomal protein L7a)
- CRPPA (CDP-L-ribitol pyrophosphorylase A)
- RPL34 (ribosomal protein L34)
- EMP3 (epithelial membrane protein 3 (MAM blood group))
- UNC13A (unc-13 homolog A)
- FTL (ferritin light chain)
- ARL4C (ARF like GTPase 4C)
- RPS13 (ribosomal protein S13)
- RPS24 (ribosomal protein S24)
- YWHAB (tyrosine 3-monooxygenase/tryptophan 5-monooxygenase activation protein beta)
- TUBB4B (tubulin beta 4B class IVb)
- PPDPF (pancreatic progenitor cell differentiation and proliferation factor)
- POTEF (POTE ankyrin domain family member F)
- S100A10 (S100 calcium binding protein A10)
- RPS3 (ribosomal protein S3)
- CENPF (centromere protein F)
- TMEM158 (transmembrane protein 158)
- RPL23 (ribosomal protein L23)
- CALM1 (calmodulin 1)
- RPL37 (ribosomal protein L37)
- MACROD2 (mono-ADP ribosylhydrolase 2)
- EGFR (epidermal growth factor receptor)
- STMN1 (stathmin 1)
- PCNX4 (pecanex 4)
- ITGA10 (integrin subunit alpha 10)
- CCND1 (cyclin D1)
- TMBIM1 (transmembrane BAX inhibitor motif containing 1)
- NDRG1 (N-myc downstream regulated 1)
- FHIT (fragile histidine triad diadenosine triphosphatase)
- DHRSX (dehydrogenase/reductase X-linked)
- TNFRSF11B (TNF receptor superfamily member 11b)
- UQCRB (ubiquinol-cytochrome c reductase binding protein)
- AKAP12 (A-kinase anchoring protein 12)
- CEP112 (centrosomal protein 112)
- S100A9 (S100 calcium binding protein A9)
- RPL30 (ribosomal protein L30)
- GALNT10 (polypeptide N-acetylgalactosaminyltransferase 10)
- SLC1A3 (solute carrier family 1 member 3)
- ZMYND8 (zinc finger MYND-type containing 8)
- AEBP2 (AE binding protein 2)
- SERPINE1 (serpin family E member 1)
- IFITM3 (interferon induced transmembrane protein 3)
- TAS2R14 (taste 2 receptor member 14)
- TANC2 (tetratricopeptide repeat, ankyrin repeat and coiled-coil containing 2)
- PMEPA1 (prostate transmembrane protein, androgen induced 1)
- RPS15 (ribosomal protein S15)
- PFN1 (profilin 1)
- HMGB1 (high mobility group box 1)
- NFE2L2 (NFE2 like bZIP transcription factor 2)
- RPL28 (ribosomal protein L28)
- FER1L6 (fer-1 like family member 6)
- N4BP2L2 (NEDD4 binding protein 2 like 2)
- RPL10A (ribosomal protein L10a)
- BABAM2 (BRISC and BRCA1 A complex member 2)
